Trimethadione-535 mg/kg in Water-Rat-Kidney-5d
Rattus norvegicus, Enrichr library DrugMatrix

Set type: genes differentially expressed in rat or human cells and tissues after a compound
Resource: https://ntp.niehs.nih.gov/drugmatrix/

Up-regulated or higher (359):
Aadat, Abhd14b, Abhd17c, Abtb2, Acadm, Acox1, Acp5, Acsl3, Acsm2, Acss2, Adhfe1, Adi1, Adora3, Agrn, Ahcy, Aifm1, Akr1a1, Akr7a3, Aldh6a1, Anapc2, Anapc5, Ankrd13c, Anp32a, Anp32e, Anxa5,
Arid2, Atad1, Atp1b3, Atp5f1a, Atp5f1d, Atp5mc2, Atp5mc3, Atp6ap2, Bckdk, Bex3, Bgn, Bri3, Bzw1, C10h5orf15, C13h1orf115, C17h6orf62-ps1, C1qbp, C20h6orf136, Calm3, Camta2, Canx, Ccdc47, Ccng1, Cd63, Cd74,
Cdc42, Cdh1, Cdk19, Cfl1, Chd1l, Ciapin1, Cipc, Cisd1, Clcnka, Clic4, Cltc, Cmpk1, Cndp1, Cnpy3, Coa5, Copa, Copb2, Copg1, Coprs, Cotl1, Cox15, Cox18, Cox5a, Cpq, Crtap,
Cryab, Ctbp1, Ctdsp1, Cth, Ctla2a, Ctsd, Cux1-ps1, Cxcl10, Cxcl16, Cyb5a, Cyb5b, Cycs, Cyp1a1, Cyp2e1, Cyp51, Ddx27, Degs1, Dek, Dhtkd1, Dmgdh, Dstn, Dusp2, Dusp7, Echs1, Eef1b2,
Egf, Eif4g2, Emc10, Epcam, Ephx1, Ermp1, Esd, Ezr, F3, Fads1, Fbxl5, Fbxw5, Fh, Fhl1, Fmo3, Folr1, Fth1, Gabarap, Galm, Gars1, Gatm, Gclc, Gclm, Gdi2, Gga3,
Ggh, Gk, Glb1, Glmp, Gpha2, Grn, Gstp1, Gstt3, Hfe, Hibadh, Higd2a, Hipk1, Hk1, Hmga2, Hmgn1, Hnmt, Hnrnpa1, Hprt1, Hrk, Hsbp1, Hypk, Iah1, Id3, Igsf11, Immt,
Inmt, Irf7, Itgb1, Itm2c, Kcna2, Kdelr1, Kiaa1191, Pnp, Lad1, Lage3, Lamtor1, Lamtor2, Ldha, Lgals3bp, Litaf, LOC100910973, LOC302085, LOC685548, Ltbp4, Lypla2, Macir, Maf1, Map2k1, Mbd3, Mbtps1,
Me1, Mgat1, Mgp, Mgst1, Micos10, Mif, Minpp1, Mllt6, Mob1a, Mpp1, Mrfap1, Mrpl16, Mrpl43, Mrpl52, Msh2, Msmo1, Mtm1, Mtmr2, Mtmr6, Myh9, Myo9a, Ndrg1, Ndufaf8, Ndufs7, Necap1,
Nedd4, Nfib, Nherf1, Nit1, Nme1, Notch2, Npm1, Nptxr, Nudt4, Oxa1l, P4hb, Pabir1, Palm2akap2, Pbld1, Pcbp1, Pck1, Pdk2, Pecr, Perp, Pgam1, Pgap6, Pgk1, Pgrmc1, Pi4ka, Pigr,
Plau, Plbd2, Plekhb2, Plpp2, Pmm2, Pmvk, Pole4, Popdc2, Ppm1b, Ppp1cb, Ppp1r1b, Ppp2ca, Ppp2cb, Ppp2r1b, Prdx1, Prkag1, Prkar2a, Prkd3, Prpsap2, Psat1, Psma1, Ptgds, Pttg1ip, Pyroxd2, Rab11b,
Rab11fip5, Rab29, Rack1, Rad23b, Ranbp1, Rap1gap, Rb1, Rbm8a, Rbpms2, Rdh10, Rere, Retsat, Rhoa, Rmdn3, Rmnd5a, Rnasek, Rnf10, Rnf181, Rnf5, Rnpep, Rpl29, Rps8, Rraga, Rrp7a, RT1-Da,
Rtl8a, S100b, Sap30bp, Sc5d, Scd2, Sdcbp, Sdhb, Sec11a, Sec31a, Selenbp1, Selenop, Septin4, Serp1, Sf3b2, Sfr1, Slc12a2, Slc22a12, Slc22a2, Slc25a3, Slc27a2, Slc2a2, Slc38a3, Slc3a1, Slc48a1, Slc4a4,
Slc6a18, Slc7a12, Slc7a9, Slco1a8, Slk, Smad5, Smim14, Smpd1, Snn, Snw1, Snx14, Snx3, Sostdc1, Spp1, Sptbn1, Srrm2, Srsf5, Stard7, Stat1, Sult1c2a, Sumo3, Sypl1, Tacr1, Taldo1, Tff3,
Thada, Timcc, Timm17a, Tjp1, Tln2, Tmbim6, Tmed2, Tmem134, Tmem176a, Tmem183a, Tmem50a, Tns1, Tollip, Tomm22, Tpm4, Tpt1, Tram1, Trim28, Tsen34, Uap1l1, Uba2, Ube2l3, Ubqln1, Umod, Unc5a,
Uso1, Usp5, Vamp2, Vdac2, Vps51, Wbp2, Wdr83os, Wwc2, Ybx3

Down-regulated or lower (241):
Acaa2 Acadl Acadvl Acot9 Acy1 Adamts1 Ak3 Anpep Anxa1 Apoe Apoo Aspa Atp1b1 Atp2b1 Atp5f1c Atp5mc1 Atp5mf Atp5po Atp6v1f B3galnt1 Babam2 Baz1b Bckdhb Bkgd Bola1
Btf3 Btg2 C18h18orf32 Calml4 Capn1 Cbs Ccn2 Cdhr5 Cebpd Chchd3 Clk4 Cmbl Col6a3 Comt Cops4 Coro1b Cox7b Cryz Cstb Ctsh Cubn Cwc27 Dcn Dcxr Ddc
Defb1 Depp1 Diaph1 Dnajc15 Dph3 Dpp7 Dram2 Echdc2 Eef2 Eif4a1 Eif5 Enpep Ephx2 Eps8 Fahd2a Fbln5 Fbp1 Flna Fmc1 Fos Fxyd2 G6pc1 Gadd45a Gal Gchfr
Glod5 Gprc5c Gpx3 Grhpr Grpel1 Gsta2 Gsta3 Hadh Hadhb Hao2 Hcfc1r1 Hdip1 Hexa Hnrnpm Hrg Hspa5 Hspa8 Hspe1 Ibsp Ifrd1 Igfbp3 Igfbp5 Ints13 Irf2bpl Itpa
Jun Kdelr2 Khk Klf6 Krt7 L3hypdh Lactb2 Laptm4b Ldhal1 Ldhb Lrp2 Luc7l2 Mcrip2 Mfn2 Mgat3 Mrpl27 Mrpl53 Mrps23 Mrps25 Mrps33 Mrps7 Msl2 Msrb1 Mtarc2 Mtus1
Mxd4 Nat8f3 Naxd Ncbp1 Ndufa5 Ndufb5 Ndufb7 Ndufb8 Ndufs2 Ndufv2 Nedd8 Nf1 Nfe2l2 Nme2 Nrep Nt5e Pank4 Park7 Pcca Pccb Pcolce Pdcd2 Pdia3 Pfdn5 Pgcka1
Pitpnb Pmpca Pnrc1 Podxl Polr2f Prdx2 Prodh2 Prph Psma5 Psmb3 Psmc2 Pts Pxmp4 Rab11a Rab17 Rabl6 Ran Rarres2 Rbbp7 Rbis RGD1561181 Rgs2 Rhoc Rin2 Rnaset2
Rpl10 Rpl12 Rpl21 Rpl23 Rpl32 Rpl35a Rpl39 Rpl6 Rps10 Rps11 Rps15 Rps17 Rps19 Rps20 Rps3a Rps6 Rpsa S100a16 Sar1b Scp2 Sdhd Secisbp2l Selenow Sertad1 Slc22a18
Slc25a25 Slc25a30 Slc44a4 Sod1 Son Sparc Spp2 Stmn1 Stt3b Tagln2 Tbc1d10a Tbca Tceal9 Tgm2 Tgoln2 Timm10 Tmed7 Tmem11 Tmem223 Tmem256 Tmem97 Tpm2 Trak1 Trap1 Tsc22d1
Txn1 Txnip Uqcc2 Uqcrc2 Uqcrh Use1 Vegfa Vps29 Washc3 Wdfy1 Xylb Yipf5 Yrdc Zfp36 Zfp36l1 Zfx
